Organism: Homo sapiens
Source: Harmonizome dataset CMAP Signatures of Differentially Expressed Genes for Small Molecules
Set type: small molecule perturbation
Association: gene-small molecule associations by differential expression of gene following small molecule perturbation
Measurement: gene expression by microarray

Increased expression (97):
SPRR1A, PTGS2, VNN1, PCYT1B, TNFRSF11B, RNF126P1, RBPMS, CSHL1, CEACAM5, RASGRP2, C1QB, PTPRR, DENND3, ZNF440, HDAC9, SLC16A6, KRT34, FLJ21369, TRPC4, MYT1, HTR1B, TBX6, IL1RN, ST3GAL6, KLF13,
ALDH6A1, IFITM1, MRAS, SLC7A1, EDNRA, SPATA1, FGB, KRT19P2, ALOX15B, FLJ11292, AFDN, MMP14, ZZEF1, PDE12, IGHA1, PDE7B, SNCG, CCL5, SSX1, PTGER3, MDM2, PKD2L2, TCP11L1, APOC4, FBXO40,
SFI1, DCN, RPLP2, B4GALT1, GRM8, CCN1, ARHGEF10, TNFAIP3, SFTPB, ITGA4, TGFB2, ALOX5, FYB1, PKD1L1-AS1, NPR1, BTF3P11, NR4A2, PTX3, ALPK1, CD6, PLIN2, PGAP4, RELB, ICAM1, SP100,
AKR1C4, BIRC3, CEACAM7, SGCD, ZXDB, FGFR2, TASL, HERPUD1, FASN, DDIT3, MMP13, GJA8, KCNJ1, SIGLEC8, C1orf116, NAG18, CXCL8, FNDC11, SPAG8, ABCA2, PDE6C, LILRB2

Decreased expression (98):
RNF121, H4C3, SERPIND1, NDP, CAND2, CAMTA2, FZD3, POLA2, WDR76, KIRREL1, CEP295, MAST3, NOD1, HIRA, APOBEC3C, TMEM242, HMGB3, SF3A3, SH2D4A, SEC61A2, MAGEA6, P2RY6, TBXAS1, DNAJC24, HLX,
DNAJB14, ORC1, CBR3, CSTF3, TBCCD1, FBXL7, TENM4, TRAPPC14, TUBA1A, PLEKHB1, CCP110, SECISBP2, ACADS, CLIC3, CYP2R1, FBXW7, LRRC37A4P, PALMD, GSTCD, INCENP, HOXB13, RPL23AP32, H1-3, GLDC, ANAPC1,
F2RL1, TRMU, RBL1, ALKBH4, SLC9A7, ACTR8, ARHGEF3, ZKSCAN4, CFAP44, NMRK1, ARB2A, SLC25A23, IMPACT, EDIL3, E2F8, CCNO, RRAGB, MED9, RABL6, LPAR6, TMCC2, IFI6, ID3, IFI44L, SP140L,
WDR4, ZNF671, CRY2, BANP, XPNPEP3, PER3, PTGFR, ZNF675, APBB1, TAOK1, GUSBP3, C14orf93, LOC730101, IL33, QDPR, NDRG4, LGR4, NMB, CPEB1, KIAA0753, ZNF573, BEX1, NFKBIL1

Gene set: clomipramine-4487
